Organism: Homo sapiens
Source: Enrichr library LINCS L1000 Chem Pert
Set type: genes differentially expressed after treatment with a drug or compound
Resource: https://clue.io/

Up-regulated or higher (77):
- ZNF787 (zinc finger protein 787)
- EPOR (erythropoietin receptor)
- DMWD (DM1 locus, WD repeat containing)
- AJAP1 (adherens junctions associated protein 1)
- JPT2 (Jupiter microtubule associated homolog 2)
- CLDN9 (claudin 9)
- ZNHIT6 (zinc finger HIT-type containing 6)
- DLGAP1 (DLG associated protein 1)
- ADCY9 (adenylate cyclase 9)
- ADAP1 (ArfGAP with dual PH domains 1)
- CHRDL1 (chordin like 1)
- WNT7A (Wnt family member 7A)
- SPINK2 (serine peptidase inhibitor Kazal type 2)
- ARHGAP28 (Rho GTPase activating protein 28)
- GNG5 (G protein subunit gamma 5)
- ZNF783 (zinc finger protein 783)
- CYP51A1 (cytochrome P450 family 51 subfamily A member 1)
- HLF (HLF transcription factor, PAR bZIP family member)
- REEP4 (receptor accessory protein 4)
- CTTN (cortactin)
- NPEPL1 (aminopeptidase like 1)
- TFDP1 (transcription factor Dp-1)
- CLN5 (CLN5 lysosomal BMP synthase)
- RPL18 (ribosomal protein L18)
- MIA2 (MIA SH3 domain ER export factor 2)
- ASIC2 (acid sensing ion channel subunit 2)
- PPIL2 (peptidylprolyl isomerase like 2)
- PPP1R14B (protein phosphatase 1 regulatory inhibitor subunit 14B)
- CLU (clusterin)
- BAX (BCL2 associated X, apoptosis regulator)
- APAF1 (apoptotic peptidase activating factor 1)
- CYP2D6 (cytochrome P450 family 2 subfamily D member 6 (gene/pseudogene))
- EDA2R (ectodysplasin A2 receptor)
- SLC3A2 (solute carrier family 3 member 2)
- ZNHIT3 (zinc finger HIT-type containing 3)
- PKLR (pyruvate kinase L/R)
- ATP2B1 (ATPase plasma membrane Ca2+ transporting 1)
- POU5F1P4 (POU class 5 homeobox 1 pseudogene 4)
- CIC (capicua transcriptional repressor)
- ZNF79 (zinc finger protein 79)
- OXCT1 (3-oxoacid CoA-transferase 1)
- CIZ1 (CDKN1A interacting zinc finger protein 1)
- BOP1 (BOP1 ribosomal biogenesis factor)
- CRTAP (cartilage associated protein)
- EXT1 (exostosin glycosyltransferase 1)
- ZZEF1 (zinc finger ZZ-type and EF-hand domain containing 1)
- PSME2 (proteasome activator subunit 2)
- ELMO1 (engulfment and cell motility 1)
- PLXNA1 (plexin A1)
- IL1R1 (interleukin 1 receptor type 1)
- ASB8 (ankyrin repeat and SOCS box containing 8)
- EP400 (E1A binding protein p400)
- CLTA (clathrin light chain A)
- COL5A1 (collagen type V alpha 1 chain)
- CFAP45 (cilia and flagella associated protein 45)
- ZNHIT2 (zinc finger HIT-type containing 2)
- PEX1 (peroxisomal biogenesis factor 1)
- WSB2 (WD repeat and SOCS box containing 2)
- RPN1 (ribophorin I)
- FMO2 (flavin containing dimethylaniline monoxygenase 2)
- FFAR2 (free fatty acid receptor 2)
- SERPINB13 (serpin family B member 13)
- CENPS (centromere protein S)
- PWP1 (PWP1 homolog, endonuclein)
- CD52 (CD52 molecule)
- RPA1 (replication protein A1)
- CDKL5 (cyclin dependent kinase like 5)
- NRSN2 (neurensin 2)
- DAXX (death domain associated protein)
- RREB1 (ras responsive element binding protein 1)
- MLN (motilin)
- CACNA1I (calcium voltage-gated channel subunit alpha1 I)
- RFPL2 (ret finger protein like 2)
- STAT5B (signal transducer and activator of transcription 5B)
- CASP6 (caspase 6)
- ATP9A (ATPase phospholipid transporting 9A)
- SULT1E1 (sulfotransferase family 1E member 1)

Down-regulated or lower (33):
ABCB6, ACTG1, ADD3, AKAP13, ANK1, ATF5, ATP7A, CASKIN2, CDC42, CIB2, CLUL1, COPB2, CPOX, DDR1, DNAH17, DNAL4, DOCK2, DPF2, GPX1, GRB14, JADE2, KERA, LCN2, MAPRE3, NR0B1,
NR0B2, NRIP2, NRIP3, PGRMC1, SEC61A2, SNTB2, SPICE1, STX4

Gene set: CPC010 VCAP 24H-hy-10161-10.0
